Organism: Mus musculus
Source: Enrichr library Gene Perturbations from GEO
Set type: genes differentially expressed after knockdown, knockout, mutation or overexpression of the named gene
Resource: http://www.ncbi.nlm.nih.gov/geo/

Up-regulated or higher (257):
1200015M12Rik, 2010315B03Rik, 2210016H18Rik, 2510017J16Rik, 2700079J08Rik, 3930401B19Rik, 9030425P06Rik, A130040M12Rik, Aadat, Abca6, Abcb11, Abcb1a, Abcd2, Abhd1, Acaa1a, Acaa1b, Acat3, Acot1, Acot2, Acot3, Acox1, Adamdec1, Adamts7, Adck5, Adgrg2,
AI503316, Akr1b7, Akr1c19, Akr1d1, Aldh1a1, Aldh1a7, Ang, Aox1, Apoa4, Apoa5, Apobec1, Arhgap5, Aspg, AW112010, AW987390, BC023105, BC048546, C79946, Ca1, Cabcoco1, Cacna1b, Calhm6, Carmil1, Cblc, Cbr1,
Cbr3, Ccdc25, Cd163, Cd274, Cdc14b, Ces1g, Ces2a, Ces2c, Chkb, Cirbp, Cldn23, Cldn7, Clk1, Cpt1b, Creb3l3, Cxcl1, Cxcl10, Cyp2a5, Cyp2c29, Cyp2c37, Cyp2c39, Cyp2c50, Cyp2c54, Cyp2c55, Cyp2d9,
Cyp3a13, Cyp3a25, Cyp4a10, Cyp4a14, Cyp4a31, Cyp51, D18ERTD232E, D5Wsu152e, D9Wsu90e, Dbp, Ddah1, Decr2, Defb1, Depp1, Dhcr7, Dmxl2, E430024C06RIK, Ech1, Eci1, Eci2, Egr1, Ehhadh, Lbp, Enpp3, Ephx1, Ephx2,
Eppk1, Erbin, Erg28, Fabp2, Fasn, Fbxo21, Fdft1, Fdps, Fgfbp1, Foxq1, Gabarapl1, Gadd45b, Gbp2, Gbp3, Gbp8, Gch1, Gm14325, Gm14326, GM19831, Gm8221, Gne, Gpld1, Gsn, Gsta1, Gsta2,
Gsta3, Gsta4, Gstm1, Gstm3, Gstt2, H2-L, H2ac18, Hamp, Hamp2, Hbegf, Heca, Herpud1, Hmgcr, Hmgcs1, Hmox1, Hprt1, Hsd17b11, Hsd17b6, Hsd17b7, Idi1, Ifi202b, Ifi47, Igip, Iigp1, Il18,
Il1rn, Insig1, Ip6k2, Irf1, Irf6, Jun, Rbp2, Klhl24, Krt23, Kyat3, Lgals2, LOC100504348, Lpin1, Lpl, Lss, Marveld2, Mertk, Mfge8, Mospd2, Msmo1, Mtx3, Mvd, Mvk, Neat1, Nfkbia,
Nln, Nlrc5, Nlrp12, Nr0b2, Nr1i3, Nrbp2, Hrg, Nsdhl, Nudt18, Ocln, Osgin1, Otud1, Palmd, Pbld2, Pcsk9, Pdk4, Pex11a, Phyh, Pigr, Pmvk, Ppp1r3g, Prox1os, Cap1, Prxl2c, Rab9,
Rap1gap, Rapgef2, Rapgef4, Rdh11, Rdh9, Retsat, Rgs1, Rhod, Rhpn2, Rnase4, Zfp36, Rsrp1, Rwdd3, S100g, Serpina6, Sgk2, Shbg, Slc19a2, Slc22a26, Slc23a2, Slc25a47, Slc27a5, Slc39a4, Slc4a9, Slc51b,
Slc8b1, Smoc2, Acat2, Sord, Sqle, Sqstm1, Srd5a1, Stx1a, Sugct, Sult2a2, Sult2a8, Tdrkh, Tgtp1, Thoc2l, Tm4sf4, Tmem106b, Tmem141, Tmem205, Tmem267, Tmem98, Tnfaip3, Tnfrsf12a, Ttpa, Ubd, Ufl1,
Usp18, Vnn1, Wfdc17, Wfdc3, Wif1, Xist

Down-regulated or lower (343):
2810408I11Rik, 3110040M04Rik, 3930402G23Rik, 5830426K05Rik, 6530403G13Rik, A2m, A930006K02Rik, Ackr1, Add2, Adm, Agfg1, Ago2, AI132709, AI464131, AI506816, AI661323, Akr1c20, Akr1c6, Alad, Alas2, Amy2a4, Angptl3, Angptl8, Ank, Ankrd37,
Apoc3, Apol11b, Apol8, Apon, Aqp8, Arhgdig, Arrb1, Art4, Artn, Asb17, Asf1b, Asic5, Atosb, Aurkb, Azin1, BC021614, BC089597, Birc5, Bpgm, Btnl10, C030013E06Rik, C8g, Ca3, Ca5a, Ccdc71l,
Ccna2, Ccnb1, Ccnb1ip1, Ccnb2, Ccne2, Ccnf, Ccp110, Ccrl2, Cd209g, Cdc25b, Cdc42ep3, Cdc6, Cdca8, Cdk1, Cdkn2d, Cdkn3, Cdr2, Cenpi, Cenpl, Cenpp, Cenpu, Cenpw, Cep76, Ces2g, Ces3b,
Chtf18, Cldn13, Cldn2, Col27a1, Cpox, Crlf3, Cyp17a1, Cyp1a2, Cyp2b9, Cyp2f2, Cyp2j5, Cyp3a41b, Cyp7a1, Cyp8b1, D930003E18Rik, Dck, Ddx3y, Dennd2c, Depdc1a, Depdc1b, Dhrs11, Diaph3, Dio1, Dmtn, Dnaaf2,
Dnai1, Dnaja4, Dnajc9, Donson, Dscc1, Dtymk, Dyrk3, E2f2, E2f7, E2f8, Ect2, Eef2k, Egln3, Ehbp1l1, Eif2s3y, Eif5a2, Endod1, Epb42, Ercc6l, Ermap, Espl1, Ezh2, Fam220a, Fam47e, Fam53b,
Fbxo5, Ffar4, Fgf1, Fignl1, Fn3k, Fnip2, Frmd4a, Fzr1, G0s2, Gadd45a, Gata1, Gcnt1, Gdpd1, Gm17748, Gm20161, GM6453, Gm6756, Gm8096, Gm8203, Gmpr, Gpd2, Gpr150, Gpsm2, Gypa, Gypc,
H2-T24, H2bc27, H3c3, H4c2, H4c3, Hao2, Haspin, Hbb-b2, Hbb-bh1, Hemgn, Hk1, Hmbs, Hmmr, Hpf1, Hsd17b4, Hsd3b2, Icam4, Igf1, Inhbe, Isg20, Itgam, Kcnn4, Kctd14, Kel, Kif18b,
Kif20a, Kif23, Kif4, Klf1, Klf10, Kntc1, Leap2, Lect2, Lgals1, LHFP, Lig1, LOC100504837, Lsm5, Lyl1, Mageb16, Magt1, Marchf3, Marchf8, Matn2, Mcm2, Mcm3, Mcm4, Mcm5, Mcpt8, Melk,
Mest, Mims2, Mkrn1, Mmd2, Mmel1, Mmp8, Morc4, Mphosph6, Mrm1, Mt1, Mt2, Mthfd2, Mug1, Mug3-ps, Mxd1, Mxd3, Narf, Ncapg, Ncapg2, Ndc80, Neil3, Nfe2, Ninl, Nkg7, Noct,
Nrep, Ocstamp, Odc1, Onecut1, Orc1, Orc2, Orm1, Otub2, Parpbp, Pcolce2, Pcyt1b, Pheta2, Phgdh, Pip5k1b, Pklr, Plek2, Plk1, Rpa2, Ppid, Ppp1r15a, Ppp1r3c, Prc1, Prdx2, Prlr, Prokr1,
Prr13, Psmc3ip, Pmp22, Pycr2, Rad23a, Rad51c, Raet1a, Ranbp10, Rbm38, Rbmx2, Rexo2, Rfc3, Rfc4, Rgcc, Rhag, Rhbg, Rhd, Rrm2, Rsad2, Sack1d, Sack1f, Samd14, Sass6, Scoc, Serpina3k,
Sgo1, Slc16a1, Slc16a3, Slc1a4, Slc22a1, Slc22a4, Slc22a7, Slc23a1, Gda, Slc25a38, Slc26a1, Slc2a1, Slc2a4, Slc38a5, Slc43a1, Slc4a1, Slc6a9, Slc7a5, Smim3, Smox, Snca, Snrnp25, Snx22, Sowaha, Sox6,
Spdl1, Specc1, Spta1, Stil, Sult1c2, Sult3a1, Tagln, Tal1, Tcim, Tent5c, Tfrc, Tgm1, Tkfc, Tmcc2, Tmem14c, Tmem87a, Tmod1, Tmt1b, Tnfrsf11b, Tnfrsf13c, Trak2, Trgv3, Trim10, Trim59, Tspan33,
Tspo2, Tspyl4, Ubac1, Ube2c, Ube2l6, Ube2o, Ube2t, Uhrf1, Uox, Uros, Vopp1, Vrk2, Vstm4, Rad51, Ypel4, Zfpm1, Sp2, Zwilch

Set: Hsd17b4 KO mouse GSE10895 sample 530
Study: GSE10895
